# CPC002 HA1E 24H-imodium-10.0

Organism: Homo sapiens
Source: Enrichr library LINCS L1000 Chem Pert
Set type: genes differentially expressed after treatment with a drug or compound
Resource: https://clue.io/

Up-regulated or higher (89):
- CDK13 (cyclin dependent kinase 13)
- PLPBP (pyridoxal phosphate binding protein)
- RBKS (ribokinase)
- ACOX1 (acyl-CoA oxidase 1)
- MAPRE3 (microtubule associated protein RP/EB family member 3)
- ZNHIT6 (zinc finger HIT-type containing 6)
- ZRSR2 (zinc finger CCCH-type, RNA binding motif and serine/arginine rich 2)
- ABI2 (abl interactor 2)
- ZYX (zyxin)
- HTR3A (5-hydroxytryptamine receptor 3A)
- ZP2 (zona pellucida glycoprotein 2)
- DEFB1 (defensin beta 1)
- TG (thyroglobulin)
- CCP110 (centriolar coiled-coil protein 110)
- ICAM2 (intercellular adhesion molecule 2)
- EHBP1 (EH domain binding protein 1)
- ADD3 (adducin 3)
- APOE (apolipoprotein E)
- PTK2B (protein tyrosine kinase 2 beta)
- CPD (carboxypeptidase D)
- HEG1 (heart development protein with EGF like domains 1)
- RPL39L (ribosomal protein L39 like)
- TALDO1 (transaldolase 1)
- ANAPC5 (anaphase promoting complex subunit 5)
- LOC440434
- ZNF84 (zinc finger protein 84)
- KBTBD11 (kelch repeat and BTB domain containing 11)
- IGF1R (insulin like growth factor 1 receptor)
- ZNF839 (zinc finger protein 839)
- CRK (CRK proto-oncogene, adaptor protein)
- DNAJC9 (DnaJ heat shock protein family (Hsp40) member C9)
- DTL (denticleless E3 ubiquitin protein ligase adapter)
- IGHM (immunoglobulin heavy constant mu)
- POLR1HASP (POLR1H antisense, pseudogene)
- VAT1 (vesicle amine transport 1)
- DSG2 (desmoglein 2)
- HTR2C (5-hydroxytryptamine receptor 2C)
- KANSL1L (KAT8 regulatory NSL complex subunit 1 like)
- NR3C1 (nuclear receptor subfamily 3 group C member 1)
- DYRK2 (dual specificity tyrosine phosphorylation regulated kinase 2)
- HAVCR1 (hepatitis A virus cellular receptor 1)
- HTR5A (5-hydroxytryptamine receptor 5A)
- NOTCH1 (notch receptor 1)
- NR0B2 (nuclear receptor subfamily 0 group B member 2)
- TANC2 (tetratricopeptide repeat, ankyrin repeat and coiled-coil containing 2)
- STK39 (serine/threonine kinase 39)
- PCNA (proliferating cell nuclear antigen)
- CBFA2T2 (CBFA2/RUNX1 partner transcriptional co-repressor 2)
- MSH6 (mutS homolog 6)
- NAXD (NAD(P)HX dehydratase)
- ZZZ3 (zinc finger ZZ-type containing 3)
- PRP4K (pre-mRNA processing factor kinase PRP4K)
- CMAS (cytidine monophosphate N-acetylneuraminic acid synthetase)
- WASHC3 (WASH complex subunit 3)
- ARHGAP28 (Rho GTPase activating protein 28)
- TGM1 (transglutaminase 1)
- SMC1A (structural maintenance of chromosomes 1A)
- CALY (calcyon neuron specific vesicular protein)
- TAX1BP1 (Tax1 binding protein 1)
- ZSCAN12 (zinc finger and SCAN domain containing 12)
- CA12 (carbonic anhydrase 12)
- ABL1 (ABL proto-oncogene 1, non-receptor tyrosine kinase)
- APOOL (apolipoprotein O like)
- PMAIP1 (phorbol-12-myristate-13-acetate-induced protein 1)
- BATF (basic leucine zipper ATF-like transcription factor)
- GMNN (geminin DNA replication inhibitor)
- DLGAP1 (DLG associated protein 1)
- OAS1 (2'-5'-oligoadenylate synthetase 1)
- NR4A3 (nuclear receptor subfamily 4 group A member 3)
- FRS2 (fibroblast growth factor receptor substrate 2)
- ATXN1 (ataxin 1)
- CACYBP (calcyclin binding protein)
- ALDH1L1 (aldehyde dehydrogenase 1 family member L1)
- PPP1R14B (protein phosphatase 1 regulatory inhibitor subunit 14B)
- DTNA (dystrobrevin alpha)
- CACNB2 (calcium voltage-gated channel auxiliary subunit beta 2)
- DLGAP4 (DLG associated protein 4)
- NR0B1 (nuclear receptor subfamily 0 group B member 1)
- ZZEF1 (zinc finger ZZ-type and EF-hand domain containing 1)
- GPRASP3 (G protein-coupled receptor associated sorting protein family member 3)
- CDK2 (cyclin dependent kinase 2)
- ELP4 (elongator acetyltransferase complex subunit 4)
- C2orf68 (chromosome 2 open reading frame 68)
- ZNF783 (zinc finger protein 783)
- CHRDL1 (chordin like 1)
- ITGB1BP1 (integrin subunit beta 1 binding protein 1)
- CLASP2 (cytoplasmic linker associated protein 2)
- DTX2 (deltex E3 ubiquitin ligase 2)
- ZNHIT2 (zinc finger HIT-type containing 2)

Down-regulated or lower (32):
ABCC6, ACRV1, ARHGEF2, ARL3, ASGR2, ATF7IP, BABAM2, BAMBI, CDK10, CENPS, CEP57, CHD7, CLDN7, CPA2, CYB5B, DEPDC5, DNAH17, EPB41L1, ETV6, EVA1B, GP2, HADHB, ILK, NUP62, PLOD3,
PTMA, REX1BD, SNX11, SSBP2, UBE2J1, UBE3C, XBP1
